Organism: Homo sapiens
Source: Harmonizome dataset Tahoe Therapeutics Tahoe 100M Perturbation Atlas
Set type: drug perturbation
Association: gene-drug perturbation associations by differential expression of gene following drug perturbation
Measurement: gene expression by RNA-seq

Increased expression (100):
FNDC3B, PDE4D, FN1, LOX, IMMP2L, DPYD, SERPINE2, GBE1, AADAC, IFI44L, FTH1, AGAP1, ZSWIM6, ATP2B1, CYP1B1, CD44, CAMK1D, MAGI2, ABL2, PLOD2, STAT1, MEF2A, PTPRB, SIPA1L1, SAMD9,
PTGS2, CLIC4, ARIH1, PARP14, MYC, LOC102724023, TNNC1, PITPNC1, H1-0, SOD2, S100A6, PNRC1, LRMDA, ZFP36L1, RAD51B, IQGAP1, MYCBP2, TMSB10, EDIL3, GLIS3, LGALS3, ATP1B1, SP100, TXNRD1, PLIN2,
WDPCP, ERN1, PNPT1, BCAS3, FBN1, HDAC4, PTMA, IFIT3, PMEPA1, NTN4, DLG1, MAML3, PAPPA, MYADM, IL6ST, MBD5, IFI16, TRIO, OXR1, SERPINB6, PRELID2, ARL4C, UBR5, GAREM1, IFIH1,
ASPH, LIMCH1, EIF2AK2, EIF3B, ANKRD12, HAS2, DCN, CACNA2D3, NFKBIZ, CCDC80, MT1X, C1R, TMOD3, KYNU, SON, RHOBTB3, RNF24, DST, TXNIP, HM13, KSR1, SUMF1, SLC12A2, HERC4, TIMP3

Decreased expression (100):
- AKAP12 (A-kinase anchoring protein 12)
- VIM (vimentin)
- CDH13 (cadherin 13)
- MT2A (metallothionein 2A)
- CXCL8 (C-X-C motif chemokine ligand 8)
- NRP1 (neuropilin 1)
- ITGA2 (integrin subunit alpha 2)
- EIF1 (eukaryotic translation initiation factor 1)
- GAPDH (glyceraldehyde-3-phosphate dehydrogenase)
- APBB2 (amyloid beta precursor protein binding family B member 2)
- STC1 (stanniocalcin 1)
- NAMPT (nicotinamide phosphoribosyltransferase)
- RPS12 (ribosomal protein S12)
- RPL37A (ribosomal protein L37a)
- RPS29 (ribosomal protein S29)
- GPRC5A (G protein-coupled receptor class C group 5 member A)
- RICTOR (RPTOR independent companion of MTOR complex 2)
- RPS6 (ribosomal protein S6)
- MTSS1 (MTSS I-BAR domain containing 1)
- CDCP1 (CUB domain containing protein 1)
- RPS3 (ribosomal protein S3)
- CLMP (CXADR like cell adhesion molecule)
- HMGA2 (high mobility group AT-hook 2)
- FUT8 (fucosyltransferase 8)
- HSP90B1 (heat shock protein 90 beta family member 1)
- FTL (ferritin light chain)
- RPL31 (ribosomal protein L31)
- RAI14 (retinoic acid induced 14)
- RERE (arginine-glutamic acid dipeptide repeats)
- TFPI2 (tissue factor pathway inhibitor 2)
- JMJD1C (jumonji domain containing 1C)
- SRGAP1 (SLIT-ROBO Rho GTPase activating protein 1)
- HSPA5 (heat shock protein family A (Hsp70) member 5)
- PRG2 (proteoglycan 2, pro eosinophil major basic protein)
- ANTXR2 (ANTXR cell adhesion molecule 2)
- ZEB1 (zinc finger E-box binding homeobox 1)
- HIF1A (hypoxia inducible factor 1 subunit alpha)
- ARHGAP5 (Rho GTPase activating protein 5)
- PDGFA (platelet derived growth factor subunit A)
- FAM107B (family with sequence similarity 107 member B)
- RPS13 (ribosomal protein S13)
- RBM39 (RNA binding motif protein 39)
- FBXL13 (F-box and leucine rich repeat protein 13)
- EGFR (epidermal growth factor receptor)
- WWTR1 (WW domain containing transcription regulator 1)
- MAP4K4 (mitogen-activated protein kinase kinase kinase kinase 4)
- SEMA4B (semaphorin 4B)
- PARD3 (par-3 family cell polarity regulator)
- BMAL2 (basic helix-loop-helix ARNT like 2)
- RPS25 (ribosomal protein S25)
- BASP1 (brain abundant membrane attached signal protein 1)
- SYT1 (synaptotagmin 1)
- RPL35A (ribosomal protein L35a)
- SH3RF3 (SH3 domain containing ring finger 3)
- RPL28 (ribosomal protein L28)
- FMNL2 (formin like 2)
- SEPTIN9 (septin 9)
- TIMP1 (TIMP metallopeptidase inhibitor 1)
- SERPINE1 (serpin family E member 1)
- RPL5 (ribosomal protein L5)
- SPRED2 (sprouty related EVH1 domain containing 2)
- RPS8 (ribosomal protein S8)
- MECOM (MDS1 and EVI1 complex locus)
- PYGL (glycogen phosphorylase L)
- RPL13A (ribosomal protein L13a)
- RPL38 (ribosomal protein L38)
- RPL19 (ribosomal protein L19)
- ATP2B4 (ATPase plasma membrane Ca2+ transporting 4)
- RABGEF1 (RAB guanine nucleotide exchange factor 1)
- AKAP13 (A-kinase anchoring protein 13)
- RACK1 (receptor for activated C kinase 1)
- KMT2C (lysine methyltransferase 2C)
- SETD5 (SET domain containing 5)
- BMERB1 (bMERB domain containing 1)
- ITGB1 (integrin subunit beta 1)
- TBC1D8 (TBC1 domain family member 8)
- RUNX1 (RUNX family transcription factor 1)
- UBE2E2 (ubiquitin conjugating enzyme E2 E2)
- RPL37 (ribosomal protein L37)
- RPS21 (ribosomal protein S21)
- RPL11 (ribosomal protein L11)
- RPL23 (ribosomal protein L23)
- GLCCI1 (glucocorticoid induced 1)
- NFAT5 (nuclear factor of activated T cells 5)
- RIOK3 (RIO kinase 3)
- ROCK1 (Rho associated coiled-coil containing protein kinase 1)
- ANXA2 (annexin A2)
- TBL1X (transducin beta like 1 X-linked)
- PRSS3 (serine protease 3)
- RPL9 (ribosomal protein L9)
- IL1B (interleukin 1 beta)
- DUSP5 (dual specificity phosphatase 5)
- LTBP1 (latent transforming growth factor beta binding protein 1)
- PHIP (PHIP subunit of CUL4-Ring ligase complex)
- ARHGAP21 (Rho GTPase activating protein 21)
- ABCA6 (ATP binding cassette subfamily A member 6)
- FOXO3 (forkhead box O3)
- SENP6 (SUMO specific peptidase 6)
- HIP1 (huntingtin interacting protein 1)
- ARHGEF2 (Rho/Rac guanine nucleotide exchange factor 2)

Gene set: APTO-253_NCI-H1792
APTO-253 perturbation in NCI-H1792 cell line (Tahoe Therapeutics)
